Set: Atazanavir (sulfate)_SW 900
Species: Homo sapiens
Database: Harmonizome dataset Tahoe Therapeutics Tahoe 100M Perturbation Atlas
Description: Atazanavir (sulfate) perturbation in SW 900 cell line (Tahoe Therapeutics)
Set type: drug perturbation
Association: gene-drug perturbation associations by differential expression of gene following drug perturbation
Measurement: gene expression by RNA-seq

Increased expression (100):
HIF1A, MYH9, ITGA2, FNDC3B, ASPH, NRIP1, PLOD2, GBE1, B4GALT5, HNRNPA2B1, NPC1, DCBLD2, HIVEP2, CAB39, MT2A, OGA, WDR26, SMAD3, ETNK1, ITGA1, NAP1L1, SPRED2, FOXO3, EREG, ERRFI1,
NPM1, DOCK5, MCTP2, MKI67, APP, VCL, HNRNPU, NAMPT, PELO, HNRNPH1, TMEM156, KCNK1, ARRDC3, SOD2, ITGB5, IL6ST, SPTBN1, HNRNPA1, ITGB1, MACF1, SPRED1, MAP3K9, PPP1R15A, PRELID2, PTK2,
TFPI, FAM13A, GPCPD1, SLTM, WWTR1, RANBP2, ITGA3, SLC20A1, ANXA5, ZNRF1, OSMR, SMOX, CAPN2, KDM3A, ADD3, NIPBL, SP3, ACTN4, H1-0, CDH11, FAT1, TAF1D, UBR5, CTNNB1, EEF1A1,
HSPA8, YWHAG, IRAK3, GPAT3, SLC25A37, LAMC1, PPP6R3, LTBP1, GALNT2, ZFAND6, YAP1, DNMBP, SHB, EPS8, MARCHF6, PTPN1, PHC2, ANLN, ELF2, USP12, EYA1, FBXO28, SEPTIN9, PTPN12, TM9SF3

Decreased expression (100):
PTGS2, NRG1, CYP1B1, GAPDH, FN1, GLIS3, TMSB10, FTL, P4HB, SQSTM1, SYT1, PHLDA1, ZFP36L1, FTH1, MRPS6, HSPA5, LMNA, HLA-B, HSP90B1, FOS, VIM, LOC102724023, IFI27, STC2, TXNIP,
PTMA, NDRG1, PDIA3, FOSB, VEGFA, TXNRD1, SCD, RAI14, RANBP17, KCNQ5, ENO2, BIRC6, ABL2, ENO1, S100A6, RPS25, EGR1, ZCCHC7, SPDYA, PDIA6, GRB10, ERO1A, MYADM, HDLBP, GFPT1,
ARIH1, HMGA2, SUCO, LY6E, MBD5, ASH1L, CALR, ZSWIM6, DPYD, IL6, RPL35A, FBN1, WASF2, VPS53, RPS16, ARID4B, RPL32, PLIN2, RACK1, BRWD1, MTDH, SOX4, TTC3, TIPARP, ATN1,
HMGA1, GNAS, PFN1, PLCB1, USP34, RFX3, TKT, HMGB3, DENND5B, MARCKS, ALKBH5, RICTOR, NBEA, INTS6, RNF213, RRP12, UGDH, CDK13, ETV1, DSTN, TANC2, CTSD, IER3, SERPINE2, HIPK2
